Organism: Homo sapiens
Source: Harmonizome dataset CMAP Signatures of Differentially Expressed Genes for Small Molecules
Set type: small molecule perturbation
Association: gene-small molecule associations by differential expression of gene following small molecule perturbation
Measurement: gene expression by microarray

Increased expression (98):
- SIPA1L3 (signal induced proliferation associated 1 like 3)
- TSC22D2 (TSC22 domain family member 2)
- PPP2R2B (protein phosphatase 2 regulatory subunit Bbeta)
- LAMB4 (laminin subunit beta 4)
- TGFB1 (transforming growth factor beta 1)
- PPP1R37 (protein phosphatase 1 regulatory subunit 37)
- DEFA4 (defensin alpha 4)
- NTS (neurotensin)
- PIPOX (pipecolic acid and sarcosine oxidase)
- MMP24 (matrix metallopeptidase 24)
- LTB4R (leukotriene B4 receptor)
- LATS1 (large tumor suppressor kinase 1)
- GRB10 (growth factor receptor bound protein 10)
- MYL11 (myosin light chain 11)
- RAC2 (Rac family small GTPase 2)
- GK3 (glycerol kinase 3)
- UBXN1 (UBX domain protein 1)
- NID1 (nidogen 1)
- RGS2 (regulator of G protein signaling 2)
- KIR2DL1 (killer cell immunoglobulin like receptor, two Ig domains and long cytoplasmic tail 1)
- FBXW4P1 (F-box and WD repeat domain containing 4 pseudogene 1)
- B9D2 (B9 domain containing 2)
- FEZ2 (fasciculation and elongation protein zeta 2)
- CHRNB1 (cholinergic receptor nicotinic beta 1 subunit)
- ODAD2 (outer dynein arm docking complex subunit 2)
- MAP2K5 (mitogen-activated protein kinase kinase 5)
- ZNF230 (zinc finger protein 230)
- PLEKHF1 (pleckstrin homology and FYVE domain containing 1)
- ENTREP1 (endosomal transmembrane epsin interactor 1)
- NFATC1 (nuclear factor of activated T cells 1)
- GPR85 (G protein-coupled receptor 85)
- GRM3 (glutamate metabotropic receptor 3)
- SIRT5 (sirtuin 5)
- ZNF783 (zinc finger protein 783)
- MPZ (myelin protein zero)
- PLLP (plasmolipin)
- KCNN1 (potassium calcium-activated channel subfamily N member 1)
- HMOX1 (heme oxygenase 1)
- TLK1 (tousled like kinase 1)
- ABCB9 (ATP binding cassette subfamily B member 9)
- CDH2 (cadherin 2)
- WDFY3 (WD repeat and FYVE domain containing 3)
- CPEB3 (cytoplasmic polyadenylation element binding protein 3)
- IFNW1 (interferon omega 1)
- ARHGAP26 (Rho GTPase activating protein 26)
- ZNF440 (zinc finger protein 440)
- SLC12A4 (solute carrier family 12 member 4)
- TRAF3IP3 (TRAF3 interacting protein 3)
- SMAD4 (SMAD family member 4)
- DOCK9 (dedicator of cytokinesis 9)
- TOR4A (torsin family 4 member A)
- TPSB2 (tryptase beta 2)
- NEDD4L (NEDD4 like E3 ubiquitin protein ligase)
- LIG3 (DNA ligase 3)
- COL6A1 (collagen type VI alpha 1 chain)
- SSPN (sarcospan)
- GGA3 (golgi associated, gamma adaptin ear containing, ARF binding protein 3)
- FAM204A (family with sequence similarity 204 member A)
- PRELID3A (PRELI domain containing 3A)
- TYRP1 (tyrosinase related protein 1)
- ZNF334 (zinc finger protein 334)
- FSCN3 (fascin actin-bundling protein 3)
- FHIT (fragile histidine triad diadenosine triphosphatase)
- CELF2 (CUGBP Elav-like family member 2)
- RAB3D (RAB3D, member RAS oncogene family)
- GNA15 (G protein subunit alpha 15)
- TLR5 (toll like receptor 5)
- SCRN3 (secernin 3)
- TMPRSS4 (transmembrane serine protease 4)
- FCMR (Fc mu receptor)
- EMC1 (ER membrane protein complex subunit 1)
- KIF1C (kinesin family member 1C)
- SPAG6 (sperm associated antigen 6)
- MST1L (macrophage stimulating 1 like (pseudogene))
- STK17B (serine/threonine kinase 17b)
- PTGDS (prostaglandin D2 synthase)
- HOXA7 (homeobox A7)
- XDH (xanthine dehydrogenase)
- RAB3B (RAB3B, member RAS oncogene family)
- TRIB2 (tribbles pseudokinase 2)
- SCAND2P (SCAN domain containing 2 pseudogene)
- SPRR1A (small proline rich protein 1A)
- EDRF1 (erythroid differentiation regulatory factor 1)
- PAOX (polyamine oxidase)
- SLN (sarcolipin)
- RIMS2 (regulating synaptic membrane exocytosis 2)
- HPN (hepsin)
- ACO2 (aconitase 2)
- KLRG1 (killer cell lectin like receptor G1)
- APOBEC2 (apolipoprotein B mRNA editing enzyme catalytic subunit 2)
- IGHG1 (immunoglobulin heavy constant gamma 1 (G1m marker))
- ATOSB (atos homolog B)
- GNG13 (G protein subunit gamma 13)
- CASP4 (caspase 4)
- PSD3 (pleckstrin and Sec7 domain containing 3)
- LIMD1 (LIM domain containing 1)
- CRHR2 (corticotropin releasing hormone receptor 2)
- H1-6 (H1.6 linker histone, cluster member)

Decreased expression (100):
- NLGN1 (neuroligin 1)
- PODNL1 (podocan like 1)
- BCL11B (BCL11 transcription factor B)
- ZNF205 (zinc finger protein 205)
- CDON (cell adhesion associated, oncogene regulated)
- HDAC4 (histone deacetylase 4)
- GNAZ (G protein subunit alpha z)
- CGA (glycoprotein hormones, alpha polypeptide)
- WNT10B (Wnt family member 10B)
- CCDC25 (coiled-coil domain containing 25)
- MFSD12 (major facilitator superfamily domain containing 12)
- REM1 (RRAD and GEM like GTPase 1)
- ZSCAN26 (zinc finger and SCAN domain containing 26)
- WDR33 (WD repeat domain 33)
- HOXC5 (homeobox C5)
- SERPINF1 (serpin family F member 1)
- MYO1E (myosin IE)
- ZNF552 (zinc finger protein 552)
- LOC730101 (uncharacterized LOC730101)
- SAYSD1 (SAYSVFN motif domain containing 1)
- IDI2-AS1 (IDI2 antisense RNA 1)
- TNFRSF11A (TNF receptor superfamily member 11a)
- RFTN1 (raftlin, lipid raft linker 1)
- TTC33 (tetratricopeptide repeat domain 33)
- LOC202181
- SLC67A1-AS (SLC67A1 antisense RNA)
- NBEAL2 (neurobeachin like 2)
- HSPA1L (heat shock protein family A (Hsp70) member 1 like)
- ANXA2P3 (annexin A2 pseudogene 3)
- HTR1E (5-hydroxytryptamine receptor 1E)
- SLC4A2 (solute carrier family 4 member 2)
- STBD1 (starch binding domain 1)
- ZDHHC11 (zDHHC palmitoyltransferase 11)
- LMO2 (LIM domain only 2)
- FOSL1 (FOS like 1, AP-1 transcription factor subunit)
- LINC00339 (long independently transcribed non-coding RNA 339)
- STAB2 (stabilin 2)
- CLSTN2 (calsyntenin 2)
- CFAP69 (cilia and flagella associated protein 69)
- EHMT1 (euchromatic histone lysine methyltransferase 1)
- LDHB (lactate dehydrogenase B)
- NOCT (nocturnin)
- ARHGAP45 (Rho GTPase activating protein 45)
- CCDC9 (coiled-coil domain containing 9)
- ERMAP (erythroblast membrane associated protein (Scianna blood group))
- AFDN-DT (AFDN divergent transcript)
- C8ORF60
- DEAF1 (DEAF1 transcription factor)
- LIME1 (Lck interacting transmembrane adaptor 1)
- LYZ (lysozyme)
- RAB11B (RAB11B, member RAS oncogene family)
- CNGB3 (cyclic nucleotide gated channel subunit beta 3)
- NUP42 (nucleoporin 42)
- C22orf46P (chromosome 22 open reading frame 46, pseudogene)
- CES1 (carboxylesterase 1)
- MMP15 (matrix metallopeptidase 15)
- MAP9 (microtubule associated protein 9)
- OR7A10 (olfactory receptor family 7 subfamily A member 10)
- DNMT3A (DNA methyltransferase 3 alpha)
- C1orf159 (chromosome 1 open reading frame 159)
- FKBP10 (FKBP prolyl isomerase 10)
- TRIM21 (tripartite motif containing 21)
- MANBA (mannosidase beta)
- FADS2 (fatty acid desaturase 2)
- ZNF480 (zinc finger protein 480)
- CFAP45 (cilia and flagella associated protein 45)
- PC (pyruvate carboxylase)
- H2AC16 (H2A clustered histone 16)
- HERC3 (HECT and RLD domain containing E3 ubiquitin protein ligase 3)
- CDADC1 (cytidine and dCMP deaminase domain containing 1)
- R3HCC1L (R3H domain and coiled-coil containing 1 like)
- AIPL1 (AIP like 1 HSP90 co-chaperone)
- ACBD4 (acyl-CoA binding domain containing 4)
- FSTL3 (follistatin like 3)
- CRLF1 (cytokine receptor like factor 1)
- BICRA (BRD4 interacting chromatin remodeling complex associated protein)
- SPAG4 (sperm associated antigen 4)
- SLC47A1 (solute carrier family 47 member 1)
- H1-5 (H1.5 linker histone, cluster member)
- POMT2 (protein O-mannosyltransferase 2)
- KIAA0319L (KIAA0319 like)
- SAMD9 (sterile alpha motif domain containing 9)
- CYP4F11 (cytochrome P450 family 4 subfamily F member 11)
- KANSL1L (KAT8 regulatory NSL complex subunit 1 like)
- BMP4 (bone morphogenetic protein 4)
- CASP3 (caspase 3)
- GBP2 (guanylate binding protein 2)
- STX1A (syntaxin 1A)
- SREK1IP1 (SREK1 interacting protein 1)
- KCNN4 (potassium calcium-activated channel subfamily N member 4)
- HOXC11 (homeobox C11)
- ZNF701 (zinc finger protein 701)
- RAB33B (RAB33B, member RAS oncogene family)
- NPIPB15 (nuclear pore complex interacting protein family member B15)
- HNRNPA3P1 (heterogeneous nuclear ribonucleoprotein A3 pseudogene 1)
- PSME3IP1 (proteasome activator subunit 3 interacting protein 1)
- TUBA3C (tubulin alpha 3c)
- DUSP13B (dual specificity phosphatase 13B)
- ANKFY1 (ankyrin repeat and FYVE domain containing 1)
- KYAT1 (kynurenine aminotransferase 1)

Gene list: ascorbic acid-3225
